SLITRK4
Homo sapiens, Harmonizome dataset CM4AI KOLF21J CRISPRi Gene Perturbation Atlas

SLIT and NTRK-like family, member 4. This gene encodes a transmembrane protein belonging to the the SLITRK family. These family members include two N-terminal leucine-rich repeat domains similar to those found in the axonal growth-controlling protein SLIT, as well as C-terminal regions similar to neurotrophin receptors. Studies of an homologous protein in mouse suggest that this family member functions to suppress neurite outgrowth. Alternative splicing results in multiple transcript variants. [provided by RefSeq, May 2010] (NCBI Entrez Gene Database, 139065)

Set type: gene perturbation
Association: gene-gene perturbation associations by differential expression of gene A following perturbation of gene B
Measurement: gene expression by RNA-seq

Increased expression (264):
DPF3, PKP1, HGD, OR2B6, CSTL1, BMP8A, NFAM1, SPOCD1, TUBB8, SCNN1G, TNFSF10, TAL2, SPINT3, DCAF4L1, UGT1A8, HBA2, SCARA5, NTRK2, FER1L6, SIX2, ELF4, NOTO, HTR6, FGF22, SACK1A,
IGFL4, CABP4, CA1, CXCL2, IL2RB, ATOH7, SULT6B1, OR4D9, GSTT2, RNF39, PRR29, PNLDC1, TIE1, NR4A3, PLA2G10, BTBD18, B3GNT3, NAA11, TNFRSF9, PARP10, UMODL1, KCNE4, RLN1, TTLL9, CHL1,
F2, PLK3, SYCE3, NPIPA7, BRICD5, PODN, OR9H1, PNMA8B, PTH1R, PCDHGA9, GBP4, RAG2, HBG2, CAPN9, SIM1, FIMP1, SLC2A9, RSPH4A, LMNTD2, TSPOAP1, DNAI7, LOC107985101, TNS1-AS1, CPNE8-AS1, C17orf114,
NHERF4, GLYATL1B, TENT5D, H2AC1, DEUP1, CFAP141, SPATA46, HJV, SAG, SRPK3, GDF15, TLR6, TLR2, NHLRC1, ZIC1, CATSPER4, GOLGA6L4, AXDND1, CCDC17, TMIE, PTPRQ, NKX2-5, SCIMP, SLC9A3, SHROOM1,
XKRX, OR52E5, MAP6D1, PRDM6, ASIC3, TAS1R1, SAMD14, RBM46, RBM44, BCKDHB, OAF, FOXD1, DACT3, PIH1D2, THTPA, BTNL2, ETNPPL, WFDC9, CALHM2, TDRD12, LAIR1, GABRR3, ANKFN1, LMOD1, S100A14,
C6orf163, EBLN1, PDCL2, ITGBL1, FNDC5, CCL20, GAB3, SOWAHD, SMKR1, ERICH6, RAD21L1, ZNF703, DNAH10, LYL1, BCO1, KLHL17, ADAP1, ADGRL4, POU4F1, RIN1, KCNA3, PCDHAC2, ADCY4, AOC2, HLA-DMB,
ADRA2A, GFY, MYADML2, CA5A, GRIN3B, P2RX1, CATIP, ZEB1, FBXL22, KCNV1, LSMEM1, NT5DC4, GALNTL6, PRH2, SDR42E2, ZNF835, ALAS2, CORIN, DAND5, AZU1, IL32, CBR3, GPR146, SLX1A, AK8,
ALOX15B, REEP6, LPAR6, FGF18, SLC5A5, CD226, GBA3, ABRA, TMEM52B, FXYD2, ONECUT3, HSPB8, MRPS10, RBP5, BOC, MAPK12, NKAIN2, AGAP1, ITPKB, MTMR8, FBN3, TIGAR, ADGRL2, ZNF527, FTSJ1,
PRSS27, CTSO, C1R, ASB16, TAGLN2, TMEM256, CNKSR1, TPH2, SLCO6A1, KIAA2013, OTOA, ZNF517, C8orf33, C6orf62, XRN2, RAB33B, TXLNA, USP31, TRAPPC13, FILIP1, BTN2A2, LENG1, ZNF875, POGLUT3, CCNA2,
TMC6, NME1, IFNAR1, ZNHIT6, PGAP4, ADAM10, NCOA6, TTLL1, CA14, EIF3F, MAPK14, UBASH3B, HMGN3, CHRM2, ZBTB5, GALNT8, ZCCHC9, CENPF, PRR5L, ARIH1, SMOC2, SLC43A2, INPPL1, FN3KRP, FAM193A,
CYFIP1, CDADC1, NBEA, SPDYE10, OXCT1, RAB11FIP1, NR2C2, WDR36, GALNT4, CMTR1, ZNF233, UBE2V2, ACAD10, NUP43

Decreased expression (160):
HTRA3, H2BC12, EPOR, NHLRC2, RASAL1, GDF5, TOX2, SNAPC2, IGSF21, HNMT, TFIP11, TMSB15A, LXN, H6PD, DIAPH2, DCBLD1, MDH1B, CRIM1, CADM4, MPP3, ZFP41, PGAP2, MANSC1, TEF, FUT9,
PCDHAC1, SLC5A4, SLC10A3, NR4A2, PAQR9, FBXO4, ARID5A, SLC6A9, CALY, PLEKHG4, GUCA1B, TMEM229B, SGPP2, PDZD7, PRDM11, NAP1L5, DENND2D, CA9, WLS, ZNF555, ASB14, TTPA, SCN1B, CCDC33, VSTM2A,
IDUA, GSTM2, RBM34, PCDHA9, CSPG4, SULT2B1, MFSD6L, CCER2, IFIH1, MYH3, NGEF, TRPA1, CYP51A1, GOLGA6L10, TMEM154, DNAJC28, KIF21B, ARHGAP9, CLPSL2, DSCAML1, SMIM47, CIDEB, B9D2, MSANTD7, PLEKHA4,
CRLF2, MICOS10, DNAJB9, MLPH, CPSF4, INSC, WFIKKN1, INTS10, CCSER1, PSMC3, CAMKK1, PSMC2, RRP36, DCAKD, WTIP, MFSD1, ISG20, MEIS3, BEND4, SELENOO, PGRMC1, PTK2, LAMA1, PID1, AXIN2,
TRIM35, ZFAND2B, BMAL1, ARHGAP33, DDX5, TRIM56, TMEM140, H3C6, ECT2L, H3C4, SEMA6C, KIN, GATM, FARS2, PPP1R8, PMM2, GLI2, MTURN, HARS2, CCDC120, SYNJ1, EXOC8, INPP5E, ADGRB1, PRKRA,
SNX15, FAM91A1, INSYN2A, MTOR, RPS23, TADA2B, GTPBP4, APLP1, PHKB, SEMA5A, NDFIP2, NBPF3, TKFC, IKZF4, YWHAQ, TRMT13, HERC5, SFT2D3, KLF16, TCEANC2, E2F1, CMYA5, H4C4, MX1, CDH24,
ZXDB, UBL4A, DERL3, ZNF557, ZDHHC17, LDHB, TAF11, TMEM70, SLC2A14, AMPD2
